# Thyroid Primary Knock-Down Nrg1 GSE100322 1

Organism: Homo sapiens
Source: Enrichr library RNAseq Automatic GEO Signatures Human
Set type: genes differentially expressed between conditions of a GEO RNA-seq study

Up-regulated or higher (250):
NEURL2, PTMS, ST20-MTHFS, LHPP, RPS9, RBAK-RBAKDN, SSU72, ZNF709, DNPH1, AC241377.1, DPP7, LAMTOR4, ZBTB45P2, LMCD1, VAMP8, LRP3, SH3GL1P2, CDK2AP2, BAX, RING1, LYPLA2, AC023908.1, MRPL53, EMID1, CHID1,
GPKOW, RGS3, UBTD1, CHMP6, VASP, SAFB2, RP11-196G11.1, RP11-497H16.5, ZNF593, EXOSC4, LRRC14, ISG20, IL23A, OR7E14P, PIM3, AKAP3, RPL7AP28, STARD10, BMS1P15, CSTB, DPY19L2P4, TMIE, NFKBID, RP1-130L23.1, CYP1A1,
RAB35, TUBA4A, MRFAP1L1, AC243587.1, NRXN1, AL049829.1, TUFT1, GOLGA2P10, SLC5A2, RP11-411B6.6, TLE1, ZNF787, GADD45B, BRSK1, CLASRP, AC013264.1, DHX38, SSC4D, JPT1, CLU, NAB2, CXXC1, MDFI, FKBPL, PKN1,
CARD19, S1PR3, SPR, ITPKC, SHANK3, AIP, CCDC177, PFDN2, BAMBI, AD000671.6, FAM174C, RNASEK, GLTPD2, B4GALT3, HMGN2P5, KRT78, RPL23AP47, RP11-357G3.1, DDAH2, RPL23AP1, JUND, TMEM160, GTPBP6, RNF166, NDUFS6,
NDUFA3, AL031664.1, CLDN3, IER3, EGLN2, RNF39, SH3BP5L, ATP5MF-PTCD1, SPHK1, RP11-330H6.5, HSPA1L, AC069368.3, WDR83, RYR1, PPP4R4, UBTF, OGFR, R3HDM4, MUC12, POLR2E, CMTM7, HSD17B10, RPS16, RRP9, LINC02881,
CARD10, RPL29P11, DMKN, HPX, PPP1R14BP3, RAET1L, HLA-K, CA11, RP11-96O20.4, SMIM11B, C1orf54, PPP1R9B, DKK1, RPUSD1, PPP1R15A, CIB2, AC002398.9, DNAJB2, AP003419.11, COL24A1, FAIM2, CHAC1, GIPC2, NDUFB7, RTN2,
PRCD, APCDD1, ERF, MOSPD3, ZBTB22, DDX54, AURKAIP1, DDT, HIGD2A, APEX1, CITED4, ATE1OSP, PPP1R18, BANF1, DBN1, TCIM, TCAF1P1, BIRC3, RP11-977G19.10, JUNB, H3P6, CTD-2021K4.1, ZCCHC12, USF2, MRPL37,
RP11-864I4.1, TMEM158, TERF2IP, GOLGA8O, SRRT, CPNE4, RBP4, LENG1, RP11-15K19.2, URM1, FO538757.1, LYPD1, SPP1, RNF40, SNRNP70, CUEDC2, INO80B-WBP1, ABCF1, HNRNPA0, CDK11B, SLC66A2, FAM174A, ARL4D, JOSD2, RP11-449H3.3,
HMGB1P5, NUCLEOLIN, LVRN, RPL17-C18orf32, LIMD2, MAFF, RASL11A, POLR3GL, RNF187, SLC3A2, PLEKHA4, DNAJC17, TLCD4-RWDD3, NME1-NME2, AC145212.1, TMEM132D, GBA1, ROM1, NUDT14, ZFP91-CNTF, SERTAD3, AL135787.1, DAPK3, BCL2L12, MBD3,
UBXN1, RSPH14, MMP3, YIPF3, NUBP2, SHB, SLC6A11, ENDOG, PYM1, HLA-J, MCRIP1, RCC1L, DYNLT1, TUBB3, DYNC2I2, RP11-163O19.8, ITGB1P1, SFN, RAB4B-EGLN2, SDF4, NBDY, HSPB1, IL11, RP11-266L9.4, RP11-468E2.2

Down-regulated or lower (250):
AANAT, ABC7-42418200C9.1, AC004893.10, AC005105.2, AC006486.9, AC006509.7, AC007875.2, AC008132.14, AC008914.1, AC010240.2, AC010886.2, AC024937.6, AC073333.1, AC074019.2, AC074141.3, AC083899.3, AC090154.1, AC093826.1, AC255361.1, ACKR4, ADAMTS7P4, ADGRE1, ADGRE4P, AL353898.1, AL590235.1,
AL596220.1, AMIGO3, ANKRD18A, ANKRD26P4, ANKRD31, ANKRD34A, ANXA13, AP000350.6, AP000580.1, AP000654.5, AP000705.8, AP000866.1, AP004289.1, ARHGAP11B, ATP6V1G1P4, B3GALNT1P1, BFSP1, BMS1P4, BNIP3P25, BNIP3P8, BTBD1, C6orf163, CD160, CD180, CDCA4P1,
CDRT4, CFAP92, CFAP97D1, CFHR1, CFL1P1, CH507-9B2.9, CLLU1, CRB1, CTB-159G17.3, CTB-50L17.14, CTC-539A10.7, CTD-2192J16.17, CTD-2521M24.13, CTD-2522E6.4, CTD-2547E10.6, CYP4A22, CYP8B1, DDX11L1, DHRS4L1, DPY19L2P1, DSG3, EFCAB11, EIF1AY, FAM110D, FAM151B,
FAM86C2P, FAM9B, FAR2P3, FERP1, FGF14, FOXI3, FSD1L, GABRE, GAPDHP39, GLCCI1, GNMT, GNRHR2, GPR171, GRIN2B, GS1-124K5.2, GUSBP3, GYG2P1, H4C15, HAVCR1, HMGN2P38, HNF4A, HNRNPCP1, HPR, HRC, HSD17B1P1,
IFNK, IGHVII-20-3, IL12B, IL33, KCNS2, KNOP1P2, L1TD1, LDHAL6EP, LHFPL5, LILRB3, LPAL2, LPAR4, LRRC37A9P, LRRC55, LRRC70, LRRC74B, LRRTM2, LRTM1, LST1, MKRN3, MRAP2, MRLN, MS4A7, MTCO3P21, MTND4P32,
NBPF25P, NDE1P2, NDUFA3P2, NMNAT1P1, NPL, NPY6RP, NR5A2, NRG1, NTAN1P2, OMG, OR1AB1P, OR4A14P, OR4F3, OR7A5, P2RY4, PABPC1P3, PCBP3, PFN1P2, PITX1, PLEKHG7, POU5F1, POU5F1P4, PPIAL4G, PRDM14, PRG4,
PRR23C, PSG11, RDM1, RFXAP, RHBG, RIMKLBP1, RNY4P13, RP1-39G22.4, RP1-99E18.2, RP11-1029M24.4, RP11-153M7.3, RP11-15E18.5, RP11-162A12.3, RP11-16E23.4, RP11-173G21.1, RP11-210N13.1, RP11-225N10.3, RP11-274J7.3, RP11-288K12.1, RP11-325O24.5, RP11-326C3.16, RP11-330C7.3, RP11-332O19.2, RP11-347C12.3, RP11-353H3.1,
RP11-403I13.9, RP11-436M15.1, RP11-44D5.1, RP11-486B10.4, RP11-49C9.2, RP11-520B13.8, RP11-526A4.1, RP11-528A10.1, RP11-536C10.3, RP11-562A8.1, RP11-572F4.1, RP11-577H5.5, RP11-644F5.10, RP11-678L1.1, RP11-689E3.2, RP11-68E19.1, RP11-74D7.1, RP11-767L7.1, RP11-812D23.1, RP13-130D24.1, RP13-672B3.5, RP3-499B10.3, RP4-800M22.2, RP5-837J1.1, RPEP4,
RPL12P20, RPL36AP41, RPL7P52, RPS15AP6, RPS20P15, RPS20P31, RPS3AP44, RPS3P2, RPS7P15, RRN3P2, SBSPON, SCN7A, SETP5, SEZ6, SHOC1, SLC13A4, SLC22A2, SLC26A3, SNRPGP4, SNX31, SPATA1, SPATA2P1, SPDYE11, SPDYE9, SPIN2A,
SPINK9, STMN4, STPG2, SULT1E1, SV2B, SYNPO2L, TAS2R20, TBXA2R, TERB2, TLR9, TMC2, TNFRSF13C, TRABD2A, TUBE1, UBE2FP1, UGT1A7, ULK4P2, UNGP1, VSTM2A, ZNF177, ZNF322P1, ZNF602P, ZNF812P, ZNF846, ZP2

Study: GSE100322
